CB-16-JO93_1uM
Homo sapiens, Harmonizome dataset NIBR DRUG-seq U2OS MoA Box Gene Expression Profiles

Dose=1uM (Novartis)

Set type: drug perturbation
Association: gene-drug perturbation associations by differential expression of gene following drug perturbation
Measurement: gene expression by RNA-seq

Increased expression (4):
PPDPF APRT RPL31 FBXW5
